CPC015 MCF7 6H-rhizocarpic acid-10.0
Homo sapiens, Enrichr library LINCS L1000 Chem Pert

Set type: genes differentially expressed after treatment with a drug or compound
Resource: https://clue.io/

Up-regulated or higher (17):
- ABCD3 (ATP binding cassette subfamily D member 3)
- ALDH18A1 (aldehyde dehydrogenase 18 family member A1)
- DNM1L (dynamin 1L)
- DNMT1 (DNA methyltransferase 1)
- FSD1 (fibronectin type III and SPRY domain containing 1)
- HMOX1 (heme oxygenase 1)
- KCNQ2 (potassium voltage-gated channel subfamily Q member 2)
- KDM4A (lysine demethylase 4A)
- KRIT1 (KRIT1 ankyrin repeat containing)
- LHX1 (LIM homeobox 1)
- LIN7A (lin-7 cell polarity scaffold A)
- PLPBP (pyridoxal phosphate binding protein)
- PTPRC (protein tyrosine phosphatase receptor type C)
- SMYD3 (SET and MYND domain containing 3)
- TBC1D1 (TBC1 domain family member 1)
- WASHC3 (WASH complex subunit 3)
- ZNF821 (zinc finger protein 821)

Down-regulated or lower (18):
APBA1 ARFRP1 ASIC2 ASMT ATP2A3 BLNK BLOC1S1 C11orf71 C1orf35 CAPRIN1 CLCNKB CREBBP EIF1AX ERAP1 HESX1 PPIL2 RETREG2 RRP1B
